Gene list: CPC006 PC3 24H-BRD-A36630025-0.35
Species: Homo sapiens
Database: Enrichr library LINCS L1000 Chem Pert
Set type: genes differentially expressed after treatment with a drug or compound
Resource: https://clue.io/

Up-regulated or higher (155):
CXCR4, FGA, CTNNA1, CEP57, RFX1, ITGA4, AIRIM, DBH, PLXNA1, LAP3, UBQLN2, ZNF512B, ATXN2L, NRF1, LTBR, HOXA11, TRIM38, CASQ1, GPR107, RFPL2, GAPDH, CDK10, LRPAP1, SOX11, HUS1,
GOSR2, RPL18, HSF1, BTK, REEP4, TNFAIP8, SLC22A1, RPA1, UBE2C, PLPBP, RTN3, ENTREP3, DSN1, DNAJB2, C5, MTMR7, C2CD5, DDX31, ECEL1, ACAT2, CHRD, EMC7, EN1, CASP5, KRT5,
TGFB2, DDX28, AP2S1, GZMA, ZNF148, ANXA11, FOXO1, ARHGAP35, GRIK1, FBXL12, DDX49, COPZ2, NR2E3, TMEM156, ABCG4, CDC14A, RGS5, DYNC1LI2, NABP1, HLF, GTF2H2B, HIGD2A, TMEM97, IL22RA1, AOX1,
TCFL5, ECM1, ZNF816, TBC1D1, ITGB5, CFLAR, PKP3, PHKB, BCL2L13, EDEM3, ANGPT2, ITCH, ATP5MJ, MEIS3P1, APOE, PKLR, LIMK1, AP1S1, AGO2, KCND3, NBR1, AHNAK, WSB2, AQP1, DSG2,
TAF6, NPEPL1, BORA, SIKE1, MAGED2, TCF12, TG, VPS50, BMP3, IFT122, TSPOAP1, NRP2, ALDH1L1, YME1L1, NOP14-AS1, DPT, RC3H2, CHMP4A, ZNF813, ANO1, SYK, ANP32A, ARHGEF3, MCM3, ASRGL1,
PROM1, TAX1BP1, MAP2K2, LMX1B, HUNK, VWA7, PVR, NR4A3, RREB1, PPP1CA, ANO2, CASP4, DNASE1L2, NOS3, TSKU, EDA2R, SLC27A3, HEXB, PLXDC1, FAM234B, JPT2, CACNA1D, GDI2, DLEC1, CCNA2,
CDK13, WNT7A, CHAC1, MNAT1, NUBP2

Down-regulated or lower (194):
CUX1, EFCAB11, CREM, C2, ATP5MJ, ZSCAN12, LINC01565, BAHD1, ANK1, RECK, KLHDC8A, E2F1, CDADC1, PPARG, DDR1, EHD3, ZYX, AMZ2, BMP7, ILK, C2orf68, AKR1A1, HSPB1, HDC, ANKRD12,
LAMP5, CEP68, MISP, ZP2, PTPN21, FZD7, CD80, EDN1, MAPKAPK2, CYP3A43, CTSE, ENSA, ARHGAP35, GPRASP3, HELZ, MIA2, INTS3, ZNRF4, PGM5, KCNK15, LCOR, FBLN1, CST6, DCP1A, FERMT2,
CACNA1C, ASMT, EIF2B3, TRIM2, EPHA4, ABHD6, CPNE1, CEP104, BORCS6, PPEF2, CCDC40, CIAPIN1, ZNF84, TXLNA, CNOT7, ALDH7A1, EVX1, CROCCP3, DENR, GORASP2, CACTIN, FFAR2, NPRL3, P4HA2, ZRSR2,
BABAM1, DCPS, CALM1, EIF4ENIF1, CTLA4, EGR1, PLK1, ARPP19, ADAM17, ELF4, ALPL, ALOX5, C2orf72, AMACR, DBP, GHITM, ZSCAN16, ERAP1, GDPD5, CENPQ, RUVBL1, ASB4, ARMC9, CEP97, H3C8,
RITA1, GZMK, CLDN18, EFR3B, COL10A1, FTSJ1, NUP133, FDFT1, GPR161, ACRV1, DRAM1, ZZEF1, CELA2B, EID1, UGDH, AOAH, CD81, POLR1HASP, ZNF839, CLN3, CYB5R4, CASP10, ANK3, FZD1, CREBBP,
COL1A1, PRR5, GRN, GATA2, DCLK1, ANXA11, C1RL, CUL4A, PRKAR1B, MTCL1, COPZ1, DRG1, CHRNG, ZNHIT1, AMIGO2, SNHG20, CUL9, AKIRIN2-AS1, FKBP1A, LSR, ACTL8, NIBAN1, ABCF2, CHD4, SLC5A6,
CD47, FOXD2, CX3CR1, ZPBP, FBXO11, ACSBG1, WASHC4, CCDC33, CYP17A1, CLPTM1, HROB, TBX10, CAPNS1, EFNA4, GJA5, APC2, ACSF2, HCN2, BCL7B, CLU, H1-1, PCM1, COX7A2, CACNB1, PAFAH1B3,
ERLIN2, GJB4, ZNF93, EGFR, FCER2, BMP8B, AKAP6, H3C11, CKLF, ACTG1, ACAA2, BHLHE40, CNOT4, CTAG2, HFE, CPNE6, GOLPH3, GRB14, CREB1
